# Tadalafil_Hs 766T

Organism: Homo sapiens
Source: Harmonizome dataset Tahoe Therapeutics Tahoe 100M Perturbation Atlas
Set type: drug perturbation
Association: gene-drug perturbation associations by differential expression of gene following drug perturbation
Measurement: gene expression by RNA-seq

Tadalafil perturbation in Hs 766T cell line (Tahoe Therapeutics)

Increased expression (100):
FLNB, TRIO, FOXO1, MEF2A, RICTOR, NDRG1, SULF1, ITGA6, EZR, ESYT2, BCL2L1, NAMPT, DDX60L, AHNAK, MYOF, PHLDB2, ANLN, MSN, NEK7, ITCH, RBM39, MYH9, B4GALT5, MYO10, YWHAZ,
GPRC5A, KCNK1, PODXL, CD44, KDM6A, GRB10, FHIP1A, SPAG9, KMT2E, LNPEP, ARHGAP29, OGA, MTSS1, EMP1, NRG1, HERC3, CAMK2D, UBA6, PGK1, PTK2, HSD17B2, PDK3, ITGA2, ETS1, ZNF292,
CAPRIN2, NR3C1, FNDC3B, PTPRJ, NCOA3, ANKRD33B, PLEKHA1, ADAM9, TSC22D1, CEMIP, DOCK5, PICALM, ASAP2, AOPEP, SMG1, ADAMTS16, MAP4K4, ANKRD28, CUL4B, ADAM10, NPEPPS, MARCHF6, PALM2AKAP2, MKI67, H1-0,
ZEB1, NBAS, ANKRD11, GOLGA4, TXNRD1, ERO1A, HELZ, INSIG2, HYCC2, ANXA11, KDM3A, DPYD, UBE2H, NAB1, PPFIBP1, SBF2, NF1, PHF21A, ADAM17, AKAP13, ITGB1, SKIC3, PDLIM1, CTNND1, THOC2

Decreased expression (100):
CD55 INTS6 TPT1 RPS8 PDLIM5 MT2A HSP90B1 RPS6 HSPA5 HLA-B GAPDH RPL35A RPS13 TMSB10 STC1 RPL11 RPS12 RPS3 LDHA RPS21 RPL34 EIF1 RPL26 B2M RPLP1
RPL37 RPS24 SQSTM1 RPL23 TMSB4X RPS25 HERC4 RPL37A ABI3BP RPL12 RPLP2 RPL31 RPS19 PDE4D S100A10 RPLP0 PTMA RPS27A ATP1B1 LOC112694756 RPL9 EIF2S2 GNB1 FTL HSPH1
RPL7A IFITM3 ALCAM HSP90AA1 RPL5 SCD RACK1 RPL19 RPL36 RPS14 FTH1 HM13 CNTNAP3 HLA-E RPS27 RPS17 RPL30 ABL2 RPL27A RPL39 RPL8 RPL13A RALY CSMD2 RPL28
CSTB RPS29 S100A9 RPL36A MT1E EEF1D ATF4 RPS23 GBE1 RPL17-C18orf32 RPS16 RPL7 OGDH HIVEP1 CANX PSMA7 S100A2 SOD2 RABGEF1 S100A6 ZSWIM6 BLZF1 UBC ANGPTL4 GNAS
